Organism: Homo sapiens
Source: Enrichr library MCF7 Perturbations from GEO
Set type: genes differentially expressed in MCF7 cells after a perturbation
Resource: http://www.ncbi.nlm.nih.gov/geo/

Up-regulated or higher (298):
ABCA1, ABT1, ADGRA3, ADGRB3, ADGRF4, ADGRG6, AFF4, AGR2, AIFM2, AIFM3, ALAD, ALDH1A3, ALX4, AOC3, ARL10, ARMC12, ASAP2, ASPHD2, ATP10A, ATP7A, B3GNT3, BBOX1, BMP6, C14orf119, C17orf107,
C21orf58, C5orf47, C7, CACNA1S, CAMTA2, CAND1, CAPN13, CARD8, CATSPER4, CCDC125, CCL11, CCN2, CD2AP, CDC42BPA, CDC42SE2, CDH22, CDK17, CENPU, CEP70, CHRM1, CIMIP5, CLCA1, CLCN4, CLEC6A, CNTRL,
COTL1, CPA6, CPAMD8, CRYGB, CWF19L1, CXCL9, CYGB, CYMP, CYP1B1, CYSLTR2, DENND2A, DHRS2, DIRAS1, DLGAP5, DNAJC15, DNAJC25, DOCK11, DPT, DSG3, DYNC2H1, EDEM1, EIF3J, EIF4B, EMC2, EMX1,
EOMES, ERCC6L2-AS1, ERMP1, ERP27, ETV2, EVX1, F8A3, FAABTP, FADS6, FAM194C, FBXL19, FBXO3-DT, FBXO42, FDXR, FGF19, FGF22, FGF4, FGFR1OP2, FKBP7, FOXP3, FREM1, FRMD7, GADD45B, GINS1, GNAI3,
GNG3, GOLGB1, GPRIN2, GRK7, GZF1, H2AB3, H2AZ2, HCAR2, HILPDA, HNRNPA1P33, HNRNPA3, HNRNPA3P1, HOXB9, HSPB8, IER3, IL31, INSRR, KCNE1, KCNF1, KCNK6, KIAA0232, KICS2, KIF18A, KLHL12, KLHL2,
KMO, KMT5C, KRTAP10-5, KRTAP10-7, KRTAP19-1, LCE3A, LCOR, LDB1, LGALS2, LGI4, LILRA4, LINC00844, LINC00853, LINC00945, LINC01291, LINC01340, LINC01364, LMO7, LOC100130745, LOC100996263, LOC101927196, LOC101927694, LOC101928618, LOC284080, LRIG2,
LRP1, LRRC24, LTB4R, LTV1, MAGEB18, MAOB, MAP4K3, MDFI, MED13, MED13L, METTL14, MICAL2, MIR503HG, MIR924HG, MLH1, MPEG1, MRS2, MTARC2, MTCH2, MTMR10, MUC15, MUC16, MXD1, MYLIP, MYOG,
NAALAD2, NEK7, NKTR, NME7, NRGN, OR4D1, OR5A2, OR6C75, OR7G2, OR8G2P, OVCH1, OXTR, P2RX6, P3H2, PA2G4P4, PADI2, PANX1, PCBD2, PCDHB15, PCF11, PCP4L1, PDHA1, PDIA3, PDIK1L, PEBP4,
PER1, PER3, PERP, PIK3AP1, PKD2L1, PKDREJ, PLCXD3, PM20D2, PNPLA4, PPY2P, PRICKLE2, PRSS23, PRSS3P2, PXDN, QKI, QSOX2, RAN, RANBP2, RASEF, RAVER2, RBBP8NL, RBM7, RHOV, RHOXF1, RORB,
RSF1, RUNDC3B, SAMSN1-AS1, SAMTOR, SEMA3B, SEMA3D, SFPQ, SHANK1, SHLD1, SLC16A1, SLC17A7, SLC24A3, SLC35G6, SLC36A2, SLC49A3, SLC9A2, SLK, SNAPC3, SNORA25, SNORD116-4, SNORD4A, SOCS6, SOWAHC, SPINT4, SPP2,
SSPN, STARD6, STC2, STK11, STYXL2, SUCLG2, SULT1E1, TAF7L, TARS1, TBC1D2B, TBX10, THUMPD3-AS1, TIPARP, TMEM106B, TMEM161B, TMEM168, TOR1A, TP53I13, TP53INP1, TRIM52, TRIM72, TRIP11, TRPS1, TSHZ3, TSN,
TUBB8, TUBGCP3, TXN2, UBA2, UBL3, ULK2, USP35, UTP14C, VCAN, VHLL, VRK2, VTN, WFDC6, ZBTB21, ZBTB7A, ZCRB1, ZDHHC22, ZNF10, ZNF17, ZNF229, ZNF354B, ZNF366, ZNF721

Down-regulated or lower (302):
TIPE1, HES3, ST6GALNAC5, LINC01305, ADRA2B, H2AP, CDX1, PYCARD, C8B, IL10RA, NUDT1, SNAI3, TNS4, KRT222, GRIN2D, RGS4, TSLIG3C, PCDH19, NRAV, INTS5, MAP3K15, TRUB2, GPX2, OR2AG2, MPPE1,
ERCC2, BLOC1S1, GPX3, CFAP107, PTCH2, LKAAEAR1, MAP1B, TMEM160, LRRC61, GNG4, CAVIN3, LOC339568, RPS25, RPLP0P2, CCDC167, RPS3, OAZ3, TAS2R38, DEFB118, SMCO3, NGEF, DOCK9-DT, SYT8, WNT3A, RPL10L,
LMOD2, LINGO1, RPL7A, ZNF662, RND2, TASOR2, SLC7A6OS, ISG20L2, F11R, RACK1, CLLU1, SH3BGRL3, APCS, ENTREP2, LOC101928449, PITPNM2, TUBA1B, ADA, SEMA6C, WNT4, LOC100130051, CCL21, MAFA, LOC642852, ACTG2,
EFNA5, NECTIN4, BCAT2, TMEM223, CLN6, NUP58, GANC, CLPP, GPR17, CST8, HPGD, LOC100128922, ARSH, DNAJC30, SEPTIN7P2, CFAP20DC, PKDCC, NUDT17, CRH, GLT6D1, CENPP, FSD1L, LOC101929084, IKBKE, MMP10,
MVD, KRTAP9-3, LGALS1, PAFAH1B3, RPS16, PHF7, CFD, PPP3CA-DT, SPSB2, HESX1, DLX5, CNR2, POP7, OR1L8, RHOBTB2, CRELD2, SALL3, AP5S1, MRPL12, HECTD3, ETNK2, HSPB6, PLP2, SNORA7B, ATXN7L3,
ZNF639, DEFB135, LOC100506489, LOC102724096, P2RX7, RPS11, KCNH3, PPIB, SUN5, TDRP, ALPK3, LOC100190940, BIK, MT2A, TERC, LINC01816, EXOC6B, KLK9, LRRFIP1, CORT, CACNA2D3, GAGE12G, ZNF775, COL7A1, EQTN,
GATC, ATP1B4, FETUB, C22orf39, OAZ1, LOC101928812, LIN28A, TLCD1, CFAP73, RASL11A, ICAM3, OR4N4, TMEM143, PANK4, FAM41AY1, GLYATL1, TMEM198, C2orf78, C11ORF48, CLEC5A, NDN, XAB2, IFI27, TEX30, C19orf33,
SLURP1, BCORL1, MMP24OS, ZNF527, HYI, PGF, NDUFA11, TMEM215, TMEM74B, ITGAE, LOC284788, IRX1, MAP9, CCDC180, MYH7, PSENEN, OR1M1, NOBOX, PPP1R14C, TRIM16L, OR6C6, LINC01551, SEMA3E, CAD, CAPNS2,
NXN, CAVIN2, IKZF4, ZNRD2, DCBLD1, CLMP, LOC100996671, STIM1, CYP17A1, LZTS2, TMEM54, OR11H4, LOC153811, GPC5, REXO1, ITPK1-AS1, ZNF703, FBP2, GATA1, ZNF408, UGT2B10, TDRD1, ITGB3, GNL3L, OR5AU1,
APOC2, RPPH1, HRH3, SLAMF1, IGFL1, NBPF9, ACTRT1, SELENOW, SNHG10, OR2F2, CPLX1, MSI1, NDUFS2, CCDC124, POLR2I, KDM1B, CCDC28B, CDK11A, PCED1A, APOH, B3GNT6, DCP1B, CERCAM, H1-4, FAAP24,
S1PR3, NPPA, SMAD5-AS1, CPA5, GARIN2, RPS12, TPI1P2, FGFBP2, SYT10, TCTA, LOC102723377, ZNF695, TMEM35A, OPN1SW, MFAP4, SLC66A1LP, SCAMP4, DEFB112, IL17F, ST8SIA5, CRYGD, CELF5, CHIA, NDUFB1, RHBG,
MPV17L2, TBL3, KCNB2, C11orf68, DUOX2, LPAR4, KCND1, SLC9A3, SPRR2F, ZNF219, DPM3, ANKRD39, NPM1, GJA9, PROKR2, GLUD2, ABHD14A, TLE2, BCL3, CACNA1B, POPDC3, MEIS1-AS3, LOC102723427, RIPOR3, PGAP4,
NLRX1, C11orf97

Gene set: 4-hydroxy-L-tryptophan(4HT) GSE43702 mcf7:362
Study: GSE43702
